# CPC004 VCAP 6H-amlodipine besylate-10.0

Organism: Homo sapiens
Source: Enrichr library LINCS L1000 Chem Pert
Set type: genes differentially expressed after treatment with a drug or compound
Resource: https://clue.io/

Up-regulated or higher (72):
- ABL1 (ABL proto-oncogene 1, non-receptor tyrosine kinase)
- ACBD3 (acyl-CoA binding domain containing 3)
- ADH5 (alcohol dehydrogenase 5 (class III), chi polypeptide)
- APOE (apolipoprotein E)
- ARHGAP28 (Rho GTPase activating protein 28)
- ASRGL1 (asparaginase and isoaspartyl peptidase 1)
- ATP9A (ATPase phospholipid transporting 9A)
- BATF (basic leucine zipper ATF-like transcription factor)
- BBS1 (Bardet-Biedl syndrome 1)
- BCAT1 (branched chain amino acid transaminase 1)
- BCKDK (branched chain keto acid dehydrogenase kinase)
- C5 (complement C5)
- CA12 (carbonic anhydrase 12)
- CACYBP (calcyclin binding protein)
- CBFA2T2 (CBFA2/RUNX1 partner transcriptional co-repressor 2)
- CBLL1 (Cbl proto-oncogene like 1)
- CCL25 (C-C motif chemokine ligand 25)
- CDC14B (cell division cycle 14B)
- CDC20 (cell division cycle 20)
- CDK2 (cyclin dependent kinase 2)
- CDS2 (CDP-diacylglycerol synthase 2)
- CFAP45 (cilia and flagella associated protein 45)
- CHMP2B (charged multivesicular body protein 2B)
- CHRDL1 (chordin like 1)
- CIZ1 (CDKN1A interacting zinc finger protein 1)
- CLCN7 (Cl-/H+ antiporter 7)
- CLCNKB (chloride voltage-gated channel Kb)
- CLPX (caseinolytic mitochondrial matrix peptidase chaperone subunit X)
- CLTA (clathrin light chain A)
- COL1A1 (collagen type I alpha 1 chain)
- CPNE1 (copine 1)
- CRISP1 (cysteine rich secretory protein 1)
- CRISP3 (cysteine rich secretory protein 3)
- CRK (CRK proto-oncogene, adaptor protein)
- CYP2A7 (cytochrome P450 family 2 subfamily A member 7)
- DEFB1 (defensin beta 1)
- DLGAP1 (DLG associated protein 1)
- DNAJC9 (DnaJ heat shock protein family (Hsp40) member C9)
- DSG2 (desmoglein 2)
- EIF3G (eukaryotic translation initiation factor 3 subunit G)
- EP400 (E1A binding protein p400)
- EPPK1 (epiplakin 1)
- EPRS1 (glutamyl-prolyl-tRNA synthetase 1)
- ERLIN1 (ER lipid raft associated 1)
- ETS2 (ETS proto-oncogene 2, transcription factor)
- F11R (F11 receptor)
- FBXO9 (F-box protein 9)
- FUT9 (fucosyltransferase 9)
- GMNN (geminin DNA replication inhibitor)
- GNB5 (G protein subunit beta 5)
- GPR12 (G protein-coupled receptor 12)
- HDGFL3 (HDGF like 3)
- JUN (Jun proto-oncogene, AP-1 transcription factor subunit)
- MNAT1 (MNAT1 component of CDK activating kinase)
- MSH6 (mutS homolog 6)
- NAXD (NAD(P)HX dehydratase)
- NIPSNAP1 (nipsnap homolog 1)
- NOTCH1 (notch receptor 1)
- NTRK2 (neurotrophic receptor tyrosine kinase 2)
- PCNX4 (pecanex 4)
- PTGER4 (prostaglandin E receptor 4)
- RBM15B (RNA binding motif protein 15B)
- RETREG2 (reticulophagy regulator family member 2)
- RPL39L (ribosomal protein L39 like)
- SCAND1 (SCAN domain containing 1)
- SNCA (synuclein alpha)
- SPP1 (secreted phosphoprotein 1)
- STX1A (syntaxin 1A)
- TRIM13 (tripartite motif containing 13)
- ZNF839 (zinc finger protein 839)
- ZNRF4 (zinc and ring finger 4)
- ZRSR2 (zinc finger CCCH-type, RNA binding motif and serine/arginine rich 2)

Down-regulated or lower (21):
ABCC6 ANO10 APEH CDKN2D CNPPD1 CTRB2 ELSPBP1 EML3 HOXB8 ICAM3 IL16 IL27RA KCNK10 KRT34 LOC644450 PAPPA2 POLD4 SYNRG TBC1D1 TBC1D9 WASHC3
